Gene list: NBI-27914
Species: Homo sapiens
Database: Enrichr library LINCS L1000 Chem Pert Consensus Sigs
Set type: genes differentially expressed after treatment with a drug or compound
Resource: https://maayanlab.cloud/sigcom-lincs/#/Download

Up-regulated or higher (246):
ABL1, ACTN1, ADD3, AK4, ANGPT2, ANO1, ANXA1, ANXA3, ANXA6, ARHGAP15, ARPC5, ASH2L, ASRGL1, ATP6V0E2, ATP6V1F, ATP8B1, AUTS2, BBOX1, BCAT1, BHLHE41, BTG3, C3AR1, CALD1, CANT1, CASP4,
CCN2, CCT5, CD200, CD96, CDC45, CDH2, CEACAM1, CFI, CFLAR, CHEK2, CHRM3, CNOT4, COG5, COL9A2, COMP, CORO1A, COX5A, CRABP1, CREB3L2, CSGALNACT1, CSRP1, CSRP2, CTSK, CX3CL1, CXADR,
CXCL1, CXCL10, CXCL11, CXCL14, CYCS, CYFIP1, DDA1, DENR, DIO2, DIRAS3, DLD, EIF4EBP1, ENO1, ERAP2, ESM1, F2R, F2RL1, FABP1, FAM107A, FAM162A, FAR2, FBLN5, FBN2, FCGBP, FEZ2,
FLI1, FNDC3B, FOLR1, FOSL1, FOXC1, FRZB, FST, G3BP1, GBP1, GBP2, GDI2, GIMAP4, GLIPR1, GPM6B, GREM1, GZMA, HES1, HSPH1, ID3, IFI27, IKBKE, IL13RA2, IL17RB, IL2RG, ISG15,
ITGA6, ITGAV, ITPKB, JAM3, JUNB, KCNN4, KHDRBS3, KIF14, KIT, KLF2, KPNA2, KRAS, KRT14, KRT17, KRT5, LAMC2, LCN2, LOXL2, LRRC59, LRRN3, LTBP2, LTF, LY75, MAGEA1, MAGED2,
MAMLD1, MDK, MECOM, MED1, MEIS2, MFAP2, MGAM, MGP, MIA, MMP1, MMP12, MMP7, MMP9, MSLN, MSX1, MT1F, MT1X, MX1, MXRA5, MYRIP, NCALD, NCAM1, NCKAP1L, NDRG1, NDUFA8,
NDUFB2, NELL2, NME1, NPIPB3, NR2F6, NRCAM, NRN1, NTRK2, NUP37, OLFM4, PAX6, PCOLCE2, PCP4, PCSK1N, PDCD6, PDLIM4, PEG10, PFKL, PGAM1, PGF, PI3, PKIA, PKM, PLAT, PLCB1,
PODXL, POP5, PPA1, PPT1, PRPSAP1, PRRX1, PTPRCAP, PTPRN2, PTTG1, PUF60, RAB29, RAI14, RBM34, RCAN1, RFC2, RFXANK, RHOC, RNF167, ROBO1, RSAD2, SCRG1, SDF2L1, SELE, SERPINE2, SFRP1,
SGCB, SGCE, SIRPG, SLC12A2, SLC26A2, SLC28A3, SLC2A3, SLIT2, SNRPB, SOBP, SORL1, SOX9, SPINK1, SPON1, SSBP1, STEAP1, STK10, STXBP6, SVIL, SYNM, TBCD, TGFBR2, THBS4, TMEM14A, TNFSF4,
TPK1, TRAPPC3, TRH, TRIP13, TTC28, TUBB2B, U2AF1, UFM1, VPS28, VPS35, VPS37B, VTCN1, WIPF1, WSB2, WWTR1, ZC2HC1A, ZNF331, ZNF423, ZNF721, ZNF91, ZYX

Down-regulated or lower (247):
AGR2, CPB2, NEO1, DHCR7, PYCARD, LDLR, WASF1, ESRP1, ADH1C, MN1, S100A14, ZBTB18, MSMO1, P3H2, BLVRB, SSBP2, FTH1, AGTR1, CPM, GRHL2, CRP, AGT, PLAAT3, HSD17B6, MYRF,
CD209, GLUL, PPL, HYAL1, ALDH8A1, TM4SF4, FGL1, RPS4Y1, BEX1, GULP1, MINPP1, SEC14L1, PCSK6, SLC39A6, IRS2, KIAA0930, RAB38, TSC22D3, SMPDL3A, PPP1R3C, CA2, TMEM45A, UBAC1, RNF103, PLAC8,
TTC9, SIDT2, ERMP1, MARCO, ECHDC3, MINDY1, TFPI, RMND5A, LBP, LMO2, KCTD5, KCNE4, MID1IP1, SIAH2, YBX3, EXT1, GPX3, USP3, GNG11, MARCKSL1, DNAJB2, SERPINB2, APOC1, SERPINB7, PSAP,
MRPL19, CA12, PTPN13, PAEP, CTSZ, LDB2, FZD2, PCOLCE, CCNG2, CYP2E1, ARG1, PIK3C2B, PFKM, EPHX1, RERE, DHCR24, HBD, DNAJA3, QPCT, FGG, DBI, DUSP10, LUM, MB, FABP4,
FKBP1B, AQP9, ADO, SPINK2, ADGRG6, CAST, LRP12, TSPAN7, MOSPD1, APCS, ARL4A, DTX4, DCN, EHD2, APBB2, ITIH3, CYB5R1, SYBU, FASN, ST18, F12, HMGCR, ANXA4, DNASE1L3, TGM2,
ADCY9, GRB14, CD36, HHEX, ITPRID2, SERPINF1, SCD, PLCL1, EIF5, KDM5D, SCEL, FOXO4, LBH, TFRC, AZGP1, EXPH5, PON1, G0S2, STK26, IDI1, ACSL1, LAT2, ALDH1A1, ME1, LY86,
BPIFA1, CES1, LEPR, CHAC1, SPRED2, CELSR1, HPGD, HS3ST1, HBS1L, CPS1, AKR7A3, RET, AOX1, MGLL, CYP2A6, RPS6KA2, CXCL12, SUPV3L1, OGT, FGB, EIF1AY, CBFA2T3, PLA1A, ERLIN1, LZTFL1,
HBB, GNA15, VAT1, KCNS3, C7, TBC1D9, CAPG, HSD11B1, RBP1, SLC38A2, CITED2, MITF, FOXA1, RXRA, HSD17B2, DDX3Y, HMGCS1, S100A8, HOXC10, IRS1, CRYM, AHR, ORC1, PLK2, IRF8,
MAOA, GNAI1, EPS8, NVL, CRYBG1, MSL2, SQLE, OPN3, MYB, CYB5A, CLIC3, NOTCH1, SLC1A1, CYP51A1, AR, FCN3, ADH1B, MLPH, FADS1, SLC30A1, LSR, RARRES2, SALL2, CDC34, IMPA2,
NTAN1, TLE4, FUCA1, PLD3, FMO3, LPIN1, NSDHL, SPRY1, GABBR1, PDZK1, CST6, TPST2, STEAP3, PON3, NR2F2, SPON2, CR2, TPD52L1, TTC39A, FLG, RAP2C, ANXA9
